Set: CPC006 NCIH2073 6H-auranofin-10.0
Species: Homo sapiens
Database: Enrichr library LINCS L1000 Chem Pert
Set type: genes differentially expressed after treatment with a drug or compound
Resource: https://clue.io/

Up-regulated or higher (112):
ZP2 ZSCAN5A RPA1 EN1 PRKCI ARHGAP35 FKBP1A TWF2 HEMK1 NPAS1 ZNF787 CARMIL1 KCNA2 CEP72 NPBWR2 NTRK2 NRXN2 ATP2B3 ADH5 ZNHIT2 ZNF91 NPR1 NDUFS3 HSP90B1 ITGB3
PTPRF IFNGR1 MELK PRCP CCND1 GLP2R ABCA6 AGRN ARHGAP33 BCLAF1 NPEPL1 CALU HOXA10 ITPR1 ZPBP CCDC30 PTK2B KLK3 KLF3-AS1 ZSCAN16 ATP6V0E1 TNK2 NHLRC2 NCR3 PBX1
ABCA5 RPL23AP7 AICDA APOOL PMP22 GTF2E2 ZNHIT3 ZNHIT6 ZNF783 DICER1 HSPA1L PHGDH RENBP GPC5 ZZEF1 CD40 NOX4 DLD PTPN22 TERF2IP NREP ADAMTS7 PATJ HNF4G MRPL24
RARB CCDC59 ARID4B EPS8 ZYX ZWILCH C11orf71 NPRL3 PMEPA1 KBTBD11 IER3IP1 HNRNPA3 IDH1 ZSWIM1 DLEC1 RETREG2 KLHL21 CAP2 KIF18B GP9 PMPCA ST3GAL6 JPT2 ADRA1A NR2F6
ZNF79 ZNF586 ZSCAN12 CD4 FPGS ZRSR2 IL16 ZNHIT1 SOX11 LAP3 PNLIPRP2 REEP4

Down-regulated or lower (47):
ACTB, AP3S2, APOBEC3A, APOBEC3G, ARID5B, ARMCX6, ASCC3, BNC2, BZW1, CASKIN2, CCDC40, CDT1, CEND1, CENPS, CEP164, CEP97, CES3, CLINT1, CTRL, DAXX, DEGS1, DNAH17, DUSP3, EIF4G1, ENOPH1,
FFAR2, GATA3, GTF3A, HAND2, HLA-B, IARS2, ITCH, LDAH, MAP2K2, MYDGF, NGRN, OXA1L, OXCT1, PRKACA, PRKACB, PSIP1, PTPN13, RLBP1, SMNDC1, STAT5B, TACC2, TM9SF3
